Gene list: CPC015 HT29 6H-nsc 663284-10.0
Species: Homo sapiens
Database: Enrichr library LINCS L1000 Chem Pert
Set type: genes differentially expressed after treatment with a drug or compound
Resource: https://clue.io/

Up-regulated or higher (62):
ABR, ACTG1, ADH5, AK2, AKR1B1, AKR1C3, ANKRA2, APOE, ATP1B1, ATP5F1D, BNC2, C5, CAPZA2, CASP5, CAV1, CCHCR1, CCR9, CDC40, CEP72, CNMD, DDIT4, DKK3, DPT, DSG2, DTNA,
DUSP5, ELAVL1, ERLIN1, FOXC2, GABRB3, GJB3, GTSE1, HAVCR1, HEBP1, HEMK1, HLF, HLTF, HUS1, IL22RA1, IL6ST, ITCH, ITGB4, JPT2, LDB1, LHCGR, MNAT1, NALF2, NAXD, NOTCH1, PKLR,
POLD4, PTK2B, PTPN22, RBM15B, RPAP1, SH3BP5, SYNGR3, UBQLN2, VAV3, XK, ZNF148, ZNF586

Down-regulated or lower (25):
- ABCC8 (ATP binding cassette subfamily C member 8)
- ADAMTS2 (ADAM metallopeptidase with thrombospondin type 1 motif 2)
- ADGRE5 (adhesion G protein-coupled receptor E5)
- ADK (adenosine kinase)
- AIMP1 (aminoacyl tRNA synthetase complex interacting multifunctional protein 1)
- AP3S2 (adaptor related protein complex 3 subunit sigma 2)
- ARID3B (AT-rich interaction domain 3B)
- BLNK (B cell linker)
- BLOC1S1 (biogenesis of lysosomal organelles complex 1 subunit 1)
- BTBD7 (BTB domain containing 7)
- CDK10 (cyclin dependent kinase 10)
- CNTFR (ciliary neurotrophic factor receptor)
- COMT (catechol-O-methyltransferase)
- CROCCP3 (CROCC pseudogene 3)
- CTTN (cortactin)
- CYP2A6 (cytochrome P450 family 2 subfamily A member 6)
- DAXX (death domain associated protein)
- ECEL1 (endothelin converting enzyme like 1)
- EGFR (epidermal growth factor receptor)
- GPATCH8 (G-patch domain containing 8)
- GYG2 (glycogenin 2)
- NPY4R (neuropeptide Y receptor Y4)
- PCM1 (pericentriolar material 1)
- PLCB3 (phospholipase C beta 3)
- ZNF862 (zinc finger protein 862)
